# CPC014 A375 6H-b3063-10.0

Organism: Homo sapiens
Source: Enrichr library LINCS L1000 Chem Pert
Set type: genes differentially expressed after treatment with a drug or compound
Resource: https://clue.io/

Up-regulated or higher (61):
ITGB5, GRK6, DRAP1, KRT5, IFNGR1, MAP2K3, MOCS2, B9D2, GGCX, BTF3P11, CHCHD7, LAP3, PLP1, SLC29A1, ALDH3A2, HSPA1L, VEGFA, CBFA2T2, PPP1R14B, ZKSCAN4, DDX19A, COLQ, PPIA, HUNK, ELK4,
SPINK2, CACNA1I, GABBR2, ARL6IP4, IDUA, NPR2, LY75, GM2A, IRF5, TPSB2, ABR, ARAP2, PLXDC1, COLEC12, KRT31, ARSD, CHD3, DSP, NR4A3, ANAPC5, CCND2, SQLE, COL4A3, SRC, ACTL7A,
ZNHIT3, SMYD3, CGA, PLSCR2, CCDC25, BCLAF1, AMZ2, SLC38A6, RPA1, OPRPN, HSD17B10

Down-regulated or lower (40):
ARRB2, CYLD, ALOXE3, AQP5, ARL4C, DCP1A, NOS3, DHRS12, ANKRD10, JADE2, GOLGA2, EHMT1, FBXL6, CDC23, RETREG2, ZNF148, ABHD6, LHPP, DYRK1B, ATF7IP, HSD17B12, CCL5, YME1L1, DHRS2, SATB1,
PLSCR1, DAG1, FMO2, ATXN7L1, PPID, ING1, PRB1, CLDN18, ITCH, ASS1, CTSL, NTRK2, CGREF1, KLHL9, MICALL1
